# TMC8

Organism: Homo sapiens
Source: Harmonizome dataset LINCS L1000 CMAP CRISPR Knockout Consensus Signatures
Set type: gene perturbation
Association: gene-gene associations by differential expression of gene A following perturbation of gene B
Measurement: gene expression by L1000 assay

transmembrane channel like 8 (NCBI Entrez Gene Database, 147138)

Increased expression (250):
GAPDH, DNMT3A, PAK1, SERPINF1, PTK2, KRT19, CDH3, HMGB1, EIF1AY, IGFBP2, PRDX2, HMGB3, KIF20A, KDM5D, TIMM22, IPO5, RPS4Y1, ALDH1A2, SPINT2, LGR5, DLGAP5, INSIG1, AGR2, SORL1, TFF3,
SYNGR3, TFDP1, SCD, CALML4, HMGB2, CEACAM6, ANXA6, CLNS1A, HS3ST1, COL10A1, PSRC1, ASPM, DHCR7, GSTA4, ZBTB18, OLFM1, TMEM38B, NUSAP1, SKP2, SLC27A2, GCA, VSNL1, PRPF4, FCN1, NARS2,
PSMB3, NCAPD3, SELENOP, SDHAF3, HMMR, COMMD8, SLC17A3, DDX3Y, PROM1, IL17RB, ACAT2, SLC5A6, AARS1, PRF1, THAP12, DHFR, MYO5C, ZNF532, B4GALT6, ARPC5, COMP, SNHG14, PTGIS, LMNB1, ANP32E,
DCUN1D4, ASCL1, BUB1, CDC20, NQO2, TUBGCP3, CCND2, PLN, FBXO5, NINJ2, CFP, PXDN, TSPYL5, PIMREG, LPCAT1, PELI2, TDP1, AKAP7, STMN1, HIP1, TREM1, CENPE, UNC119B, LTA4H, ZNF22,
ANKRD49, CCNA2, SPC25, ACE2, PKP2, FEN1, GNAQ, DCK, SPAG5, CNTNAP2, ST3GAL6, DBN1, MIS18BP1, PARM1, CD1D, BIRC5, GINS1, CRLF3, PKM, CST3, UCHL5, CPOX, PSIP1, RBM3, PDSS1,
PSPH, ASF1B, LBR, RBBP8, MMP9, FXYD6, CALCA, MRPL48, SLC17A1, CYB561, LACTB2, OIP5, FADS1, IARS2, TFF1, RFC3, DOK5, ANXA3, RSF1, PRDX4, IRF4, RMI1, TEX30, HADHA, KIF23,
TPI1, CDH11, SLC37A4, LTBP1, CEP43, SEPHS1, LILRA2, MERTK, DCXR, SUB1, HS3ST2, SACS, DNA2, KIF1B, MAMLD1, RACGAP1, FMO3, CCNB1IP1, TRMT11, DBF4, NUDT11, CCDC81, BCL2, ALDOC, MAD2L1,
SLCO1B3, CDCA4, KLHL23, CANT1, GRB14, PIH1D1, GALNT12, TCAF1, SLC15A2, ALG8, RLIG1, ASPN, ANP32A, SIPA1L1, POLG2, BAG2, GAP43, CDCA3, FABP6, CHEK2, SIVA1, SELENOT, PRC1, MAP2K5, ADK,
RAD51AP1, ATP8A1, CSE1L, TPX2, SELENBP1, E2F8, ADRA2A, GCHFR, NEK2, GZMB, MELK, SLC4A1, TAF7, POSTN, TOP2A, ARHGAP26, PIN1, MCM6, RPIA, DIO1, FAM169A, PAGE4, EML4, NUP160, C1QTNF3,
VCAN, YKT6, RSRC1, ZNF107, CA14, RBL2, SLC25A15, STEAP1, IRX5, HIKESHI, F12, EIF4G1, CRLF1, FABP1, USP9Y, HP, CDC45, PRR7, MS4A6A, MRPL57, SVIL, DCPH1, TTK, GCNT1, NFAT5

Decreased expression (250):
TM9SF3, JCHAIN, PEG10, HSPA1A, MX1, AKR1C2, GJA1, MGLL, XIC, KRT14, IFI27, DYNLL1, MYOF, AKR1C1, SLPI, MT1X, FN1, IFI44L, WNT5A, DEFB1, DNAJA3, MT1F, GPRC5B, IER5, AMIGO2,
RND3, SIK1, SGK1, ID1, MMP1, GNAS, PPP1R15A, PERP, AKR1B10, GLOD4, RGCC, TM4SF1, SGCE, SRGN, PLK2, GPNMB, HMOX1, AKR1C3, ANO10, COL15A1, CA12, CADM1, DHRS2, KYNU, JUNB,
AQP3, CLEC2B, QPCT, A2M, GADD45A, SOX9, C1QA, HEY1, HERC6, DNAJC12, SCUBE2, IFIT1, CXCL10, MT1E, ATF3, TFPI2, HMGCS2, NNMT, LYPD1, PLPP3, PLIN2, MCL1, SEMA3C, RGS1, BHLHE41,
NRCAM, SLC25A14, SLC38A1, LOXL2, DUSP5, TES, ITGA3, GPX3, CSRP2, MITF, GALNT7, CD44, KLF5, MT1M, KRT17, TNFRSF12A, HSD17B2, ECM1, FTH1, SCGB2A1, NXN, KLF4, COL4A1, MBD1, CTSA,
C1QB, CDKN1A, ELF4, MT1G, CYP4B1, JAG1, LYPD3, FABP4, MAF, C3, INHBB, FOSB, GAREM1, TACSTD2, TGFBI, PLVAP, APOD, PRSS21, INAVA, VWF, AZGP1, SNAI2, SPOCK1, CHST15, DDX3X,
LMNA, NEDD9, IL1R1, SST, ZDHHC6, IL1B, PTP4A1, EGR3, AREG, ZC3H12A, TMEM45A, S100A8, ID3, CA2, TUFT1, ABCG1, DAB2, NPTX2, CALML5, ABLIM1, VEGFC, NID1, ADGRL4, MT1H, TNFRSF21,
PDCD4, IPO13, GPR137B, SFN, SCARB2, TUBA4A, HSPA6, PSCA, DUSP1, SCG5, PLEKHA5, MAP7D1, PIEZO2, KRT7, REEP1, FKBP4, IFI6, DHX32, FABP5, SRPX, SASH1, UBE2L6, CLCA2, ADAMTS5, CDR2L,
ABLIM3, TAX1BP3, LUM, TGM2, INPP4B, GEM, EGR2, IFRD1, MVP, SERPINE1, IGF1R, CD40, RIPK4, DOCK9, NTRK2, HSPB1, LGALS3BP, NPAS2, ADAMDEC1, DKK3, CRYAB, HSPB8, RRAGC, ITGAV, MAFF,
POU2AF1, VAMP8, PBX3, PLEKHM1, PIEZO1, COL4A2, SOWAHC, IFI44, TRIM29, OGA, AKR1B1, CCL20, TUBB6, CXCL13, IRF9, HIGD1A, IL6ST, OAS1, AVPI1, MT1HL1, EPHA2, FOXF1, LIMS1, GBA1LP, BAG3,
BTG3, DNAJB2, ADM, CLIC5, SOD2, MID1, ARHGAP29, RRBP1, COL6A1, MLLT11, DCN, SLC30A1, PXDC1, C21orf91, APOLD1, DNAJB1, APOL1, SFRP1, KRT23, IRF7, PRG2, PFKL, TNFRSF10B, COL1A1, DIPK1A

Link: https://ncbi.nlm.nih.gov/gene/147138
